# CRCGN010_HEPG2_24H:C23

Organism: Homo sapiens
Source: Harmonizome dataset Carcinogenome Chemical Perturbation Carcinogenicity Signatures
Set type: small molecule perturbation
Association: gene-small molecule perturbation associations by differential expression of gene following small molecule perturbation
Measurement: gene expression by L1000 assay

mitoxantrone 1.25 um perturbation at 24 h in HEPG2 (Carcinogenome)

Increased expression (1000):
INPP1 BLCAP TIMP2 ABHD4 H2BC21 P4HA2 POLD4 DDB2 CEBPZ CPSF4 DFFA CCDC92 IGFBP3 RFNG MVP NOTCH1 STX4 H2BC12 GNAI1 MCOLN1 DUSP14 BACE2 DNAJB2 GPC1 TESK1
MICALL1 TENT4A MEST RRS1 GADD45A TNIP1 DYRK3 TBPL1 PMM2 FOSL1 UBQLN2 ABCB6 EGR1 TERF2IP NIT1 TUBB6 LRP10 PRKCD PRKCQ PMAIP1 ADGRG1 IFNAR1 SNX7 CYCS TRIB1
MMP2 UBE2L6 PLA2G15 IL4R ADRB2 FOXO4 SOCS2 EDN1 P4HTM NPDC1 BBC3 RALB HSPA1A CTSD ITFG1 SMIM40 CDPF1 LSR VPS28 CIAO3 UFM1 PPP1R13B MAP7 HSPBAP1 SLC27A3
FUT1 RBM15B LRPAP1 FAM32A IKBKE LCN2 HSPB1 CHAC1 PSMB8 RNF25 ZNF79 SGCB ELAVL3 HECTD3 S100A13 PIK3CA PSMB10 PLA2G4A GATA2 FOXJ3 TRIM13 IER3 HDAC7 GABARAPL1 KHDC1L
RAB38 UNC13A GPR45 SOX2 BECN1 SYNPO ST18 GPR87 HTRA1 SNAPC2 CYP11B2 TOMM34 UBE2Q1 SCPEP1 RAB21 EGLN3 TNFSF9 PHLDA3 HSPB6 RUSC2 DUSP6 CNPY4 TUBG2 RGPD1 APH1B
ASCC3 KLHL21 EGF PTK2B PLCH2 ALAS1 H1-2 KDM5A APOBR SNAI2 IQCC TIGAR ABCG1 MRPL33 SMAD3 ROGDI GNB5 ZC3H12A RIPK1 DOHH ARL4C EGFR ROBO3 CPLX3 CLPX
ADGRD2 FABP2 NVL SPEG LPXN TCF15 USP6 ATP6V0B YPEL5 CDKL3 ZNF557 ROM1 RPS6KA1 ICAM5 ATP1B1 PIGT TMEM59 SHC1 COL7A1 TFAP2A TOR1A CIC ATF3 CSNK1G1 TRAPPC6A
PTP4A3 MOSPD1 SNX13 SRD5A2 PSG7 PHF1 STK10 EPAS1 TRIM8 WASHC5 DUSP11 CALCOCO1 RIN1 INTS3 CAVIN1 PLK3 HSD3B2 CRX PNRC1 TOE1 THSD1 SCHIP1 HPCAL4 CTNNAL1 PSG5
EFNB1 IL1B MAF EXD3 ANKRA2 MYOG RPRM MYLIP CBR3 E4F1 RBM41 AKAP8L ARPIN-AP3S2 ALOX15B SLC29A3 ATP6V1E1 ADGRF1 HSD17B14 PTPRR LPAR3 DGKA MINDY1 PPCS HPSE TGFB1I1
KCNJ5 IFT38 CGRRF1 TSHZ2 GRN CDIP1 PLP2 DNAJB5 ADGRE5 MAP7D1 THAP10 HSPB3 PRR15L RIC8A EED CPTP EHD2 LTBP4 PSG2 PTPRF SKIC2 TWF2 ZNF205 POPDC3 ZNF646
ZBTB48 ABCF3 CXCR4 CTF1 COL4A6 INKA2 ALX3 ZNG1A SORBS3 GABRD CDH22 BDNF CAMSAP2 OSGIN1 CCL1 CLSTN3 TAF2 EYA1 NCF2 TRAPPC14 CCNA1 TEAD3 ZNF768 KDM3A ELL2
HUNK RIPK4 NAB2 OPRD1 KDM5C LOC124900275 NGFR HOXB2 ISL1 OTOR RTN2 TSKU MAFF PTCD2 MYOM2 RNF139 PLAC1 SETD1A SERTAD3 KCTD17 CYP2A13 BTG2 LARP6 H2AC25 AMOTL2
NKRF CARD10 CCN3 ADO COL4A1 TEX10 RELB TEX14 SHROOM2 WDR83OS ARMCX4 EPN2 ANXA8L1 IQSEC2 MYL10 NECAP2 FBRS FRS2 PXDC1 MTCH1 ZNF536 ULK1 PPIE RBFOX2 GLRX
FZD1 HLA-DMA TES MEIS1 MSRA KDM6B SUPT7L MEF2D TMEM212 CSRNP2 MMP24OS HOXD11 NXPH3 ARHGEF2 RND3 TREM2 PRSS21 H2AC19 HOXB3 GNL1 ARHGAP25 METTL22 TBXA2R SFXN3 CTNND1
BTG1 CEBPD TP63 STYK1 SNCG PRKX STBD1 DDR1 ETV7 FKBP4 FBXO28 HOXD9 DOK7 CRYBB1 ERCC5 LAMA5 FDXR DNAJA3 IER2 DUSP2 SYNGAP1 SLFN12 RASGRP3 SST CFLAR
TMEM259 XPC ABCC10 CPM VPS11 SPSB1 ADAMTSL2 PEX14 PTMS DYRK1B SRP14 CGB8 AOX1 MARK1 OSER1 OVCA2 TNFAIP8L2-SCNM1 SDK2 PI4K2A SPSB3 PRMT8 BPNT2 WLS PSG4 TRIM68
TSPYL2 SEMA3F SCD5 PLEK2 RNF122 YRDC GHITM TRIM11 GHR DDX27 METTL25B AMN CAMTA2 H2AC6 LGMN CDC42EP3 MAD2L1BP BARX1 CD9 RIOK3 TSPAN3 TNFRSF13B SNIP1 GM2A PRX
TENT5A SRSF4 RBPJL MMRN2 WDR73 AIRIM SIN3B DDX42 LOC102723713 MRC1 RAC2 POLE2 COL4A5 SCNN1A GJB5 CLK3 AIPL1 HPCAL1 POMGNT1 SCN4A PERP MXI1 DCSTAMP TENM1 UBE2H
TWIST1 BDKRB2 BAX FABP3 WDR26 ZKSCAN2 BTG3 HOXB5 CLIP4 RRAS CHRNA10 TPBG PCLO BCAS2 NOL3 PTPN1 KITLG FEV GABRE MLF2 SLCO3A1 TTLL7 HDAC9 OXCT2 PIP5K1A
SQSTM1 BAG3 COL17A1 NUDT9 CCDC57 GHRH TBX5 BEGAIN VPS52 EYA4 SOX15 CCNJL KCNS3 CEL KLHL27 ZKSCAN4 DSTYK CTTN MTMR1 PLEKHF1 ARVCF TRIT1 MBD1 TGFB1 GTPBP8
ELF4 RBKS BEST2 GOLT1B CCDC28A PRKG2 SFRP5 SEMA6C BMP1 PLEKHA1 RANBP3 FASTKD5 RPS6KA5 IFT140 PACSIN1 FAM246A DAB2 TDP2 THSD4 FOXD1 CA4 GSDME OTULINL DKK3 TINF2
JAG1 PEDS1 LUZP4 TRIM22 ADAM30 MAP3K14 KIFC3 FBXL12 CHMP5 ARAP3 SERINC1 SARS1 CITED2 ITGA5 PIK3R3 MUTYH ABCA1 ZFHX3 HIF3A TP53I3 ZBED5 DHRS3 ACE HECA FASN
TRPV6 FPGS KIR3DL2 CDR2L ZSWIM8 PPL TBC1D17 PROCR SIGLEC6 SIRPA SLC12A6 HOXA4 GBA1 DCUN1D2 ARID5B PDLIM7 SMUG1 MAPK13 CYP4F11 MBD5 DERA MAPKBP1 HOXA1 CEMP1 ALDH1A3
CREBL2 ZNF394 GULP1 ITGA8 TNFSF12 OSBPL3 SNAP25 CDKN2B MMAB ANGPT2 AOPEP POLR2M LIMA1 INPP5K KCNG1 PTHLH CNPY3 SYP ATP6V0C TLR3 SH2D3A MITF JUN ZNF362 ARHGEF5
MCCC1 CYP17A1 VSX1 STXBP3 PAGE4 ACOT9 LTB4R MLYCD LMBRD1 CDK9 MAP1LC3B ZFAND5 TEX13A KHDC4 CEP162 RIPPLY2-CYB5R4 CYP11B1 HSF2BP ACYP2 ZNF589 ATG2B TPST2 SLC9A1 PAGE1 HSPA1B
NFKBIL1 NBR1 SNAP29 FERRY3 TUT1 TEX11 AGL ITM2B MUC13 ANKRD2 YJU2B WDR13 GJA8 SRI SYCP1 GPRC5D BDKRB1 RAD17 NDRG1 DCTN6 ATG16L1 RNF125 PDK2 RRH CFB
CPB1 KIAA1614 SREBF1 NOP2 ARNT2 RIC3 HMX1 TRIM16 APOL2 FAIM CD44 FGFR2 CXXC4 OLFML2A FKBP6 ATPAF2 CLCN1 WDR5B TSPAN12 DUSP28 EMC7 HTR2B PFKFB2 MAFK CARD9
IGFALS SLC44A4 SLC67A1 FLRT2 GGA1 TMEM140 PSMD7 GPER1 CAB39L NGF SLC15A2 UVRAG PER3 BEX4 PSG6 FIS1 CCNT1 JUP SERPINB7 KRT17 IFT22 PPP1R2C PLPP6 RGL2 USP27X
COPS5 MYOZ1 RCOR3 NSUN3 MSI1 GBE1 RFX5 IDS STOM CUX2 MYLK CHMP1B RIN2 TFIP11 PARL IFT57 WNT10B P3H2 RTL8A LSG1 PSG9 AP5Z1 FAM110D ATP6V0D1 CHIT1
KIR3DL1 ASB8 HOXC4 DLGAP4 MEIS2 RNF44 TRPC6 CYP27B1 LPCAT3 MGRN1 HIC1 CNKSR1 PAFAH2 ASB6 TJP1 BTBD3 PGK2 MAPK11 CORO2A KCNS1 CDKN2AIP ESYT1 ACKR4 POLH INSL5
MMADHC TP53 ABCC1 KLK1 BORCS6 KHDRBS2 RAP1A GDAP1L1 RAP1B NEUROG1 CCDC51 MKNK1 CHIC2 ZNF133 CCDC71 GIPC1 FLT1 MYF5 EEF1AKMT4-ECE2 PANK4 EFHC1 DAPK3 LGSN FOSL2 PRKACG
MAMLD1 AHNAK APOBEC3G SLC18A2 NFE2L1 RGCC ITFG2 RIMBP2 CCL22 PARP3 IL2RA IFT70A CALHM2 OR1F1 GUCY1A2 SDC4 SPINT1 PTPRS RAB3B KCTD5 GCNT4 ERVMER34-1 ARFGEF1 PCDH1 CACNA1F
RB1CC1 ARHGEF17 MED17 ZNF335 ZNF500 DNASE1L2 ATG4B SARM1 GPBP1L1 ATG12 CACNG2 AVPI1 PCNP TAF1C MMP1 ZER1 MED18 CD47 MYH9 SH3BP5 KLK2 PHLDA2 MAPRE3 GPN2 ATP4A
TDRD3 IL11 ZNF34 TULP3 MYO16 ADARB1 DBH MMP28 H2AC7 NAA16 LGI2 IER5 PARP6 QSOX1 LMAN1L RASAL2 ALOXE3 SPATA20 FOXJ2 PCYT1A ACOT11 HOXD1 MICALL2 TNPO2 ADGRL3
OCRL DYRK4 PLXNB2 SUPT5H GNG12 KDR DMTF1 IQSEC3 CARD14 CLCA2 PSMD2 ZNF223 PPME1 FAM90A1 QRICH1 PARP11 OSBPL2 ARHGAP28 ARHGEF18 IKZF4 MAU2 MAN2B1 PROZ GRIN2A PTPN4
MICA RTF2 CCDC25 PSG3 DNASE2B WNT11 FAT1 IQCB1 TMEM184C LRRC41 CKMT1A APBB1 VEGFC SAMD14 TP53TG5 EAPP ZSCAN9 OPTN KCNK3 KRT12 FLRT3 BMP10 TCIRG1 PIK3R2 PGM5
CRMP1 CLEC1B KLF4 PLA2G4C JAG2 GPR162 ACTL8 ETV3 PROP1 SAMD9 GTF2F1 HERC6 KLF5 ASMT ATP6V1H ESRP2 TSPAN9 PKDREJ MAGEA4 CASP10 FFAR3 VPS35L TNKS2 EDN3 NRIP2
OPN1MW3 SEMA6A ELAVL4 ELP3 OTUD7B DDX47 EIF3D LIN37 P2RY14 DPH2 KCTD9 DNASE1L1 DMPK SYT12 CSF3 KIR2DS2 RHBDF1 TERT NECAP1 ABCA12 PRKRIP1 ATP5PB PRPF3 RNLS RNASE7
LCMT2 ST7L IRF6 CYTH2 HAND2 NXF3 H2BC14 NAXD GPNMB LAPTM4B POPDC2 PGPEP1 TGM4 HLA-B NXN HOXD3 TBC1D15 SKAP1 BAMBI ADAM15 ZNF23 EPB41L4A ACTR8 TCP11 NKX6-1
GABARAPL2 LPCAT4 PPARD GOLGB1 TAX1BP1 ZNF395 FHL2 PLXNB1 SYF2 NHLH1 RARB SPAG8 WNT8B NPTX2 TERF2 RHEX TRIM62 CACNA1S PTPRK TMEM156 TNRC6B PDE1C ARMCX5-GPRASP2 GRK1 SBSPON

Decreased expression (698):
SUV39H1, MYC, PSMG1, PYCR1, CDC20, ETFB, LBR, PLEKHJ1, PLK1, RPIA, TCERG1, UBE2C, HMGA2, PCBD1, PGM1, B4GAT1, ZNF586, STMN1, CCNA2, EIF4EBP1, MYBL2, USP6NL, CDK1, CDKN1B, BLMH,
TOP2A, LPGAT1, LSM6, FGFR4, TCTN1, CDC25B, SCCPDH, PCK2, PSRC1, AKR7A2, G3BP1, HEATR1, NUP85, PARP1, SLC25A13, BIRC5, ISOC1, CDK4, HMGCS1, PROS1, NT5DC2, KIF14, SLC5A6, GET1, MAP4K4,
PCCB, ENOPH1, CNDP2, DHX29, MELK, PHGDH, CCNB2, UGDH, MRPL12, TMEM97, AXIN1, DCK, EPB41L2, POLR1A, TIMM9, PECR, AARS1, TATDN2, PLS1, LOC124907782, YKT6, HSD17B11, TARBP1, TFDP1, PAFAH1B3,
TIMELESS, MRPS2, PAICS, IFRD2, MSH6, TMEM109, USP1, HADH, SOAT2, MAP3K4, NUP93, MIS18A, EPRS1, ERBB2, NNT, LAGE3, STUB1, DAG1, CDT1, ITIH2, SEPHS1, CCDC86, AURKB, MAD2L1, HMGCR,
DNMT1, SERPIND1, SERPINC1, TM9SF3, SLC27A5, CRTAP, ASF1B, HACD3, IARS2, POLR2I, HAT1, KIF4A, ERO1A, AHSG, CLN6, MTHFD2, SLC35F2, DLGAP5, KIF15, ANXA7, UBE2S, NCK2, GLOD4, MRPS16, LSM2,
MTA1, GALK1, CDKN3, APOA2, AURKA, TXNDC5, HMMR, PRC1, ASPM, SPC25, ALDOC, AMBP, XPOT, KIF11, GCSH, CD320, UROS, RBM14-RBM4, APOC3, DONSON, PKIG, RFC2, CDCA3, WDR18, ASGR1,
IGF2BP2, POP5, ITGAE, CEBPA, CDC6, APOM, SLC2A2, NRIP1, ISOC2, WASHC4, TACC3, TPX2, CCT7, DDX3Y, NCAPG2, SNRPF, SRMS, UBR7, MCM10, DHFR, ELAVL1, CENPA, LSM7, TIMM17B, HNRNPA2B1,
FDFT1, PEBP1, HMGB2, FOXM1, TEDC2, APOH, TOP2B, GMDS, ICMT, MRPL16, DCP2, ALG6, ICAM3, HS2ST1, RRAGA, TMED10, CLIC4, NME4, TLCD3A, GALNT1, STAMBP, MPZL1, ORM2, SMC4, SAA4,
PSME1, MRPL19, SNRPA, NENF, RPN1, CDC25A, RRP1B, SERPINA3, PBK, EXOSC9, SPDEF, CASP7, ABL1, SLC7A5, ACOX2, A1CF, SDF2L1, TF, KDELR2, XPNPEP1, TRMT5, HSPBP1, SLC37A4, MARCKSL1, VCAN,
LMNB1, SCARB1, HBQ1, TK1, RUVBL2, GFUS, VRK1, C1GALT1, GINS2, RSU1, AGMAT, SPAG5, FZD7, ALDH8A1, PFAS, LARP1, GCAT, MRPL23, CRELD2, SLC2A10, SEH1L, LRRC20, CDK6, MPHOSPH9, U2SURP,
FKBP3, CENPE, SHMT2, HBZ, UAP1, RPA3, ABCE1, CERS1, IDE, IGFBP1, PYGL, PDIA5, XPO1, QDPR, TBC1D10C, NFIL3, ARHGAP19, TMPO, PGAP2, RIOX1, SLC30A10, DBF4, SLC25A10, OSBPL8, CHL1,
DEPDC1, SHCBP1, DDX46, MCTS1, CLTC, CHAF1B, DHTKD1, NPM3, PPM1H, BCL7B, SIPA1L1, FBXO5, PIMREG, HKDC1, CHMP6, SKA1, IMPDH2, PHKB, MLEC, RTRAF, MCUR1, ASPSCR1, NUDT3, ACAA1, RUVBL1,
PLK4, GNAS, ADISSP, VRK2, UTP20, POLD1, HBG1, PARPBP, HEATR3, TMA16, GMPPA, ASGR2, DCTD, NCAPH, PLEKHB1, CDC45, ELOVL2, FCN1, RAB15, RACGAP1, MTTP, TRAPPC3, ERBB3, RFC5, RNF130,
APOA1, PHYH, VDAC1, GPD1L, EVL, DHRS7, NHP2, ABCG5, LARS1, TRIP13, DSG2, HMGB1, DNMT3B, C1QTNF3, CBFB, DAZAP1, CEP83, ALDH18A1, CHPT1, KIF18B, MYL9, ITIH3, BRD7, PSAT1, CCT6A,
ANGPTL8, TRIM28, MLLT10, CPB2, PYCR3, CCNB1, PCDHGA3, UXT, SORD, EML4, BUB1, C5, SULT2A1, TUBG1, ANP32E, HNRNPF, FABP1, LTF, TBX2, GPSM2, SRSF9, VASH2, FIRRM, RFWD3, APOB,
TIMM10, NUDT1, CAMKK2, DTYMK, ZWINT, CERK, FEN1, PRUNE1, PSMA3, GMPPB, ORM1, ATP5MC1, NPC2, GDPD3, PAH, MRPS30, MKI67, CNPY2, HNRNPA3, ACOT2, SNRNP25, AKT1, NUP37, PTP4A2, CFHR2,
SMARCC1, FBF1, PRMT1, HACD2, TDP1, HNRNPAB, NFYB, GNE, NEK2, LARS2, PSMB3, TFAM, ACOD1, INCENP, MPST, RHBG, MCUB, RABGAP1L, COPZ1, KHK, NUP133, BLM, PODXL2, FKBP11, HNRNPM,
TMED5, DNTT, POLA1, TALDO1, NDUFS7, SKIC8, GDI2, AQP5, CHMP4B, PDSS1, TNFAIP6, RWDD3, TMEM123, PRPF31, PTTG1, E2F5, ANAPC15, HPR, EMC9, ZNF443, SIRAL2, NSMCE4A, S100A12, CEP55, LRIG1,
PAXIP1, GOLGA3, DHCR7, NPAS2, SLC17A9, SNX10, COQ2, NAE1, DNAJC9, DIP2C, CRYL1, PTGES3, MRPL11, GLYAT, NIT2, SMARCB1, AGPAT1, POLA2, GAS2, S100B, HSPA14, ECT2, SRSF3, GLDC, RHOH,
PUF60, DHRS11, IMPA2, DCPS, MTHFD1, IDH1, CMPK1, ADH6, CCT3, HMGN1, PPM1F, FOXN2, ADAM10, PFKL, SNRPD2, RAD54L2, AKR1D1, EFHD2, DDAH1, AGXT, LIME1, IDI1, SHMT1, KIAA0586, DHRS4,
SACM1L, ZBED1, GAR1, RAMP3, ADI1, MBL2, KLK12, ATP6V0E2, RTN3, PARP2, HSPD1, CTSL, NSD2, HPD, NOC4L, GCA, AFG3L2, ZNF273, NIPSNAP1, ZNF83, FBXO11, CRLF3, BLTP2, MGMT, DHRS2,
MATN3, BORA, ECHS1, INPP5F, GTSE1, UBE2G2, RAB4A, GMPS, THEM6, CA5A, SORL1, KIF20B, COL5A2, ANAPC5, AP1AR, ANP32B, PHC2, CHI3L2, RIOX2, NUP210, PPP1R14B, FXN, PUS1, NUTF2, HSD17B8,
ENPP1, PIP4K2A, CSTF3, PDE4B, LYZ, PUS7, OXA1L, CXCL5, SLC19A2, ERH, ASNS, WRAP53, IPO5, LYPLA1, SERPINF1, CSE1L, PPARG, DNPH1, MMP17, IMPDH1, KIN, LRP3, NUP62, MAN1A1, MSMO1,
TBCE, GAMT, MED28, SLC6A14, MBNL3, PPA1, SELL, SERPINA7, ITGB5, SLIRP, TSEN34, QPRT, TXLNG, RBP4, FAM216A, LYL1, ERCC6L, MCM5, FZD4, FPR2, TBC1D12, STATH, YIF1A, GLRX5, PPIP5K2,
ORC6, SEC13, ANKRD17, ETNK2, PCDHB11, KDELR1, KPNA2, PTEN, UCHL5, SERPINA1, AK4, ERP29, KDM1A, TAOK3, ANXA6, LOC102724652, FANCI, ALG3, TESC, PTOV1, URB2, CLDN3, PM20D1, AHCTF1, SSRP1,
SATB2, GNAI2, MDN1, THAP11, DARS2, SLC6A1, MYH10, DCPH1, XYLT1, LIN7A, HLTF, SLC43A1, PPIF, BFSP2, SEMA4D, FOS, PHLPP1, CSK, HAS2, GLB1L2, MCMBP, F7, RBMX, PDLIM1, ANG,
MAP3K20, NOLC1, FABP5, NUDCD3, MCF2L, LILRA5, HNRNPD, RBM25, MB, LGR5, IQSEC1, POLE, PTPN18, TROAP, MUC7, SUSD5, SYNM, CD19, SELE, RFC3, PMPCA, EZH2, RPL36AL, HAUS4, POLR2G,
S100P, CHD1L, MYO10, SLC25A1, CHKA, THBS4, TTC3, SLC19A1, ZC3H3, OIP5, DEK, H2AZ1, BTBD2, PIP5K1B, XYLB, ATOX1, SCUBE2, MRPL3, NPC1, GRID1, PA2G4, NCAPD2, ARL6IP1
